Organism: Homo sapiens
Source: Enrichr library LINCS L1000 Chem Pert
Set type: genes differentially expressed after treatment with a drug or compound
Resource: https://clue.io/

Up-regulated or higher (127):
- ABCB1 (ATP binding cassette subfamily B member 1)
- ABHD4 (abhydrolase domain containing 4, N-acyl phospholipase B)
- ACKR3 (atypical chemokine receptor 3)
- AKR1B10 (aldo-keto reductase family 1 member B10)
- AKR1C1 (aldo-keto reductase family 1 member C1)
- AKR1C2 (aldo-keto reductase family 1 member C2)
- AKR1C3 (aldo-keto reductase family 1 member C3)
- ANKRD10 (ankyrin repeat domain 10)
- ASRGL1 (asparaginase and isoaspartyl peptidase 1)
- AVIL (advillin)
- BCHE (butyrylcholinesterase)
- BCL6 (BCL6 transcription repressor)
- BTG1 (BTG anti-proliferation factor 1)
- C1orf115 (chromosome 1 open reading frame 115)
- C1R (complement C1r)
- C1S (complement C1s)
- CAMLG (calcium modulating ligand)
- CHI3L1 (chitinase 3 like 1)
- CHPT1 (choline phosphotransferase 1)
- CLEC7A (C-type lectin domain containing 7A)
- CNPY3 (canopy FGF signaling regulator 3)
- CPE (carboxypeptidase E)
- CRYAB (crystallin alpha B)
- CSNK2A2 (casein kinase 2 alpha 2)
- CXADR (CXADR cell adhesion molecule)
- CYBB (cytochrome b-245 beta chain)
- DNAJB2 (DnaJ heat shock protein family (Hsp40) member B2)
- DNAJB9 (DnaJ heat shock protein family (Hsp40) member B9)
- DUSP4 (dual specificity phosphatase 4)
- EIF4B (eukaryotic translation initiation factor 4B)
- ENO2 (enolase 2)
- EPHX1 (epoxide hydrolase 1)
- ERP29 (endoplasmic reticulum protein 29)
- FCGBP (Fc gamma binding protein)
- FGL2 (fibrinogen like 2)
- FKBP1B (FKBP prolyl isomerase 1B)
- FZD5 (frizzled class receptor 5)
- GAB2 (GRB2 associated binding protein 2)
- GCLC (glutamate-cysteine ligase catalytic subunit)
- GLUL (glutamate-ammonia ligase)
- GPNMB (glycoprotein nmb)
- GREB1 (growth regulating estrogen receptor binding 1)
- GRN (granulin precursor)
- GULP1 (GULP PTB domain containing engulfment adaptor 1)
- H1-2 (H1.2 linker histone, cluster member)
- H2AC25 (H2A clustered histone 25)
- H2BC5 (H2B clustered histone 5)
- HERPUD1 (homocysteine inducible ER protein with ubiquitin like domain 1)
- HMOX1 (heme oxygenase 1)
- HSD17B2 (hydroxysteroid 17-beta dehydrogenase 2)
- IFRD1 (interferon related developmental regulator 1)
- IGBP1 (immunoglobulin binding protein 1)
- IGKC (immunoglobulin kappa constant)
- IRS2 (insulin receptor substrate 2)
- JAM2 (junctional adhesion molecule 2)
- KLHL24 (kelch like family member 24)
- KRT23 (keratin 23)
- LBH (LBH regulator of Wnt signaling pathway)
- LCN2 (lipocalin 2)
- LGALS3 (galectin 3)
- LOC100505650
- MAFB (MAF bZIP transcription factor B)
- MAGEA3 (MAGE family member A3)
- MAOA (monoamine oxidase A)
- MAP3K8 (mitogen-activated protein kinase kinase kinase 8)
- MATN2 (matrilin 2)
- MID1 (midline 1)
- MKRN1 (makorin ring finger protein 1)
- MLLT11 (MLLT11 transcription factor 7 cofactor)
- MXI1 (MAX interactor 1, dimerization protein)
- N4BP2L2 (NEDD4 binding protein 2 like 2)
- NAMPT (nicotinamide phosphoribosyltransferase)
- NDRG1 (N-myc downstream regulated 1)
- NFIL3 (nuclear factor, interleukin 3 regulated)
- NFKBIA (NFKB inhibitor alpha)
- NR4A2 (nuclear receptor subfamily 4 group A member 2)
- NTRK2 (neurotrophic receptor tyrosine kinase 2)
- NUPR1 (nuclear protein 1, transcriptional regulator)
- PELI1 (pellino E3 ubiquitin protein ligase 1)
- PELI2 (pellino E3 ubiquitin protein ligase family member 2)
- PID1 (phosphotyrosine interaction domain containing 1)
- PLIN2 (perilipin 2)
- PPM1A (protein phosphatase, Mg2+/Mn2+ dependent 1A)
- PPP1CC (protein phosphatase 1 catalytic subunit gamma)
- PROM1 (prominin 1)
- PROS1 (protein S)
- PRUNE2 (prune homolog 2 with BCH domain)
- PTDSS1 (phosphatidylserine synthase 1)
- RARRES1 (retinoic acid receptor responder 1)
- RBP1 (retinol binding protein 1)
- RETREG2 (reticulophagy regulator family member 2)
- RGS2 (regulator of G protein signaling 2)
- RIOK3 (RIO kinase 3)
- RNASET2 (ribonuclease T2)
- RPL28 (ribosomal protein L28)
- RTN3 (reticulon 3)
- SARAF (store-operated calcium entry associated regulatory factor)
- SAT1 (spermidine/spermine N1-acetyltransferase 1)
- SCGB2A1 (secretoglobin family 2A member 1)
- SELENOP (selenoprotein P)
- SERPINF1 (serpin family F member 1)
- SFRP4 (secreted frizzled related protein 4)
- SIDT2 (SID1 transmembrane family member 2)
- SLC27A2 (solute carrier family 27 member 2)
- SLC7A8 (solute carrier family 7 member 8)
- SMAP1 (small ArfGAP 1)
- SMIM7 (small integral membrane protein 7)
- SNHG32 (small nucleolar RNA host gene 32)
- SOD2 (superoxide dismutase 2)
- SOX4 (SRY-box transcription factor 4)
- SPON2 (spondin 2)
- SQSTM1 (sequestosome 1)
- STAP2 (signal transducing adaptor family member 2)
- STK38L (serine/threonine kinase 38 like)
- SULT1A1 (sulfotransferase family 1A member 1)
- THAP11 (THAP domain containing 11)
- TLE1 (TLE family member 1, transcriptional corepressor)
- TMOD1 (tropomodulin 1)
- TMT1A (thiol methyltransferase 1A)
- TSC22D3 (TSC22 domain family member 3)
- TSPAN7 (tetraspanin 7)
- VAT1 (vesicle amine transport 1)
- VCAM1 (vascular cell adhesion molecule 1)
- WT1 (WT1 transcription factor)
- YPEL5 (yippee like 5)
- ZMIZ1 (zinc finger MIZ-type containing 1)
- ZMYM2 (zinc finger MYM-type containing 2)

Down-regulated or lower (99):
ADRB2 ANP32E ARHGAP29 ASPH CAB39 CAMK2N1 CAPN2 CAVIN1 CCN1 CCN2 CCND1 CD36 CD59 COL4A1 COL6A3 CSE1L CTPS1 DCTD DKK1 DKK3 DUSP6 EFEMP1 ELK3 ELP1 EMG1
ENO1 EPHA2 F3 FBN1 FGFBP1 FIS1 FNDC3B FOSL1 FST GALE HMGA2 HMOX2 IFRD2 IGFBP6 IL1B INHBA ITGA6 ITGB5 JADE2 JUN KLHL9 LIMA1 LOXL2 MALL MET
MYCBP MYO10 MYOF NAV3 NME1 NR2F1 NT5E NUP37 PCLAF PCNA PDGFC PHLDA1 PHLDA2 PLAU PMM2 POLR2L PPIE PRKCA PRSS23 QSOX1 RIN2 RNF141 RPA2 RRM2 RUVBL1
SDC1 SDC4 SEPTIN11 SERPINB2 SERPINE1 SFTPB SKIC8 SKP2 SMAD3 SOX11 SPARC SVIL TAGLN2 TGFBR2 THBS1 TIMP3 TM4SF1 TNFRSF12A TNNT1 TRIP13 TSC22D2 UAP1 UXS1 WNT5A

Set: LJP006 HME1 24H-NVP-TAE684-10
